Organism: Homo sapiens
Source: Harmonizome dataset LINCS L1000 CMAP CRISPR Knockout Consensus Signatures
Set type: gene perturbation
Association: gene-gene associations by differential expression of gene A following perturbation of gene B
Measurement: gene expression by L1000 assay

Increased expression (250):
XIC, DKK1, DMD, CTSZ, MAP7, RNASE2, SRC, NAA15, RUFY3, DDX10, NBPF10, SLC26A2, PCDH9, CTSG, DPYD, IPO5, SLC5A6, ELANE, PHACTR2, GATM, SLC38A1, REV3L, ZNF281, GOLGA8A, AP1S2,
COL4A5, CA2, STC2, ITM2A, MAN2A1, TIMM9, ZBTB18, SLC39A14, ALDH1A1, RAD23B, MPO, CUX1, CCNB1, MFAP5, DMXL2, F13A1, CXCL12, EIF1AX, DYRK3, EXOC5, ADAMTS5, BRD2, PPP2R5E, ZIC1, FAM120A,
DYNLL1, BAG2, NRN1, MICAL2, CXCL9, ZBTB38, KANK1, PLXNC1, MSX1, PLOD2, DDX21, ANKRD10, SLC25A13, SPRY2, PLS1, TRMT11, HIPK3, CLC, TSC22D2, PER3, TASOR2, TSPAN5, SCAMP1, CAPN7, TRPM3,
AGPAT5, EPB41L4B, HMGB2, RBM26, EXPH5, DUSP2, DKFZP586I1420, CCL14, SEC62, GPM6A, LAMC1, DDX3X, SOCS5, IRS1, EFHD1, AZU1, SRSF1, EIF4G1, HSD17B2, HSPA5, CEP350, ITGBL1, CLK4, NOVA1, PCLAF,
S100A8, RNASE3, ZNF91, HSPA9, ARL4A, SGPP1, ZBTB35, STC1, SLC35D1, MNDA, PUM2, NOTCH2NLA, PDPK1, ANK3, FRY, PLAGL1, STAG1, AREG, BNC2, STARD13, AGR2, TRPC1, FBXW7, HOMER1, RELN,
SLC16A1, HACD1, GBE1, HERPUD1, EREG, ERBIN, MYO1B, RNPS1, HDDC2, UBR5, RAB14, PNN, CNOT7, IDE, MTCL1, TSPAN4, NAV2, PCF11, TSEN2, FGL2, DACT1, CELF2, ANKRD11, ANP32E, SEMA6A,
DNMT1, TLR4, DPP8, EDF1, GRB14, PHYH, RDX, RRP1B, CEL, RIOX2, PNMA2, MLLT10, CASD1, ROR1, LIPG, USP34, NELL1, SNAI2, MAPK6, HEATR1, ZMYND11, HAS2, DST, S100A10, NLGN4X,
CCDC92, LSM5, HNRNPK, SCAF4, DLG1, LPP, RCAN1, HOXB6, TNPO1, DICER1, ZNF22, GNA11, EML4, MRPL3, CHST2, ELF5, TYMS, GGH, ZEB1, NFASC, FNDC3B, SFRP1, CDV3, GNAQ, ASPH,
IFRD1, MSL2, NEAT1, ANK2, ZNF654, ANKRD12, SLC1A3, LAMA2, GLS, COL4A6, CA12, KLHL23, CCP110, KCTD9, SCARB2, FBN2, BASP1, SRPX, NEDD4, SERPINB7, EGR1, PRKCA, CDKN3, SRRM2, SPINK1,
UBE4A, ATP13A3, ITGA6, IARS2, ETS1, SNX1, CENPE, PPP4R3A, MAP1B, SERPINB8, C2CD5, SUB1, VGLL3, ITPR1, CD14, TENT5A, H2AX, GOLIM4, AHNAK, MAGI1, RBM25, NACC2, GUSBP3, POSTN, ARHGAP32

Decreased expression (249):
RPS4Y1, AQP3, HOPX, CD9, ADIRF, MSMB, MSLN, KRT13, IGFBP2, KRT19, SPON1, KRT15, EIF1AY, TNFSF10, TRIB2, ASS1, SCGB1A1, MMP10, TACSTD2, LPAR6, FXYD3, KDM5D, EFNA1, EIF5A, MUC16,
HERC6, SERPINB6, SCNN1A, UBE2L6, MDK, ATF3, A2M, KLK11, MX1, IFIT1, GMPR, TSPAN13, IFI44, LYPD1, C3, ISG15, USP18, ID1, CYP4B1, SST, EPCAM, TCIM, RAB13, IFI6, RTP4,
CD52, RSAD2, CFB, TUBA1A, CPE, ACP3, IGFBP5, KLK10, ELF3, SLPI, CCL20, BAMBI, TM4SF1, BGN, CASP10, GPX3, GJA1, ITM2C, RAMP1, ID3, CRABP2, TSPAN1, LAMP3, ZBED2, HSPB1,
PLVAP, JCHAIN, IFI44L, CDH6, MMD, CSRP2, ST6GAL1, CLDN10, MAL, LBH, PDZK1IP1, CP, CETN2, KRT6A, GSTA4, SSR4, NPTX2, SLC34A2, MX2, ACP5, IFIT3, H1-2, DEFB1, GPX1, P3H2,
GRB7, KRT5, TSPAN12, OASL, ABCC4, DOCK4, PBXIP1, SPINT2, IRF7, HMG20B, IL1RN, ISG20, CD40, NPY, EDN1, GPRC5C, VWA5A, PAPSS2, ICAM2, CCN2, DEPP1, CCK, SYBU, NBL1, H2AC25,
SHC1, DNAJC12, TFPI2, VWF, NPR1, XCL1, CASP7, LCN2, IFI35, MMP7, MAGED2, NXN, SDC4, MAGEA3, PTPRN2, CANT1, CX3CL1, LGALS3BP, LAPTM4B, CHST15, CXCL8, TMEM100, ATP9A, IFIH1, AQP1,
DRC9, PDE2A, VCAM1, BPIFA1, KLK3, JAG2, WFDC2, BBLN, BBOX1, VAMP8, TNNT1, ARG2, CYP1B1, PITPNC1, NPC2, ABLIM1, DNAJB1, COG2, IFI27, TGM2, ST6GALNAC5, GSTZ1, SORD, SFTPC, NKX3-1,
CDH1, EVI2A, CHST1, DDX60, FKBP1B, OAS1, SH3TC1, SCAND1, MGST3, CLDN5, MXRA7, CRIP2, SELENBP1, RGS10, CXADR, DYNLT1, MEIS1, IFITM1, LPCAT1, MRTFB, TMEM14A, PRUNE2, BAG1, KRT18, SYNGR2,
DLK1, SERPINE2, TMEM59, ZNF185, CEACAM6, SCEL, SFTPD, H2BC5, BIRC3, CSTA, ALDH1A3, OAS2, PIK3IP1, IER3, RARRES2, PRKAR2B, JUP, ADGRG2, RASGRP1, CFI, LDB2, CHKB, SLC6A8, SLC25A1, ETFB,
E2F2, CDK5, SIRT5, CDKN1B, TSC22D1, DDX3Y, SEMA3F, ROBO1, TXNDC9, POR, NPTXR, ABHD11, RNF5, PYGB, KRT17, IFT27, LIMS1, TAPBP, CLDN7, LGALS9, C1R, GCAT, VSNL1, RGCC

Set: RPL37
ribosomal protein L37. Ribosomes, the organelles that catalyze protein synthesis, consist of a small 40S subunit and a large 60S subunit. Together these subunits are composed of 4 RNA species and approximately 80 structurally distinct proteins. This gene encodes a ribosomal protein that is a component of the 60S subunit. The protein belongs to the L37E family of ribosomal proteins. It is located in the cytoplasm. The protein contains a C2C2-type zinc finger-like motif. As is typical for genes encoding ribosomal proteins, there are multiple processed pseudogenes of this gene dispersed through the genome. [provided by RefSeq, Jul 2008] (NCBI Entrez Gene Database, 6167)
Link: https://ncbi.nlm.nih.gov/gene/6167
